# Minodronic acid_NCI-H1792

Organism: Homo sapiens
Source: Harmonizome dataset Tahoe Therapeutics Tahoe 100M Perturbation Atlas
Set type: drug perturbation
Association: gene-drug perturbation associations by differential expression of gene following drug perturbation
Measurement: gene expression by RNA-seq

Minodronic acid perturbation in NCI-H1792 cell line (Tahoe Therapeutics)

Increased expression (100):
FN1, GAPDH, ITPR1, AKAP12, CAMK1D, CD44, ABTB2, VIM, ITGA2, HMGA2, MYH9, GRB10, ANGPTL4, AGAP1, PITPNC1, MAGI2, TMSB10, NHS, PSD3, GFPT2, LOXL2, SMAD3, DST, AADAC, EXT1,
SFTPA2, SEPTIN9, MAP4K4, TIMP1, LOX, PKM, CDH13, MYC, LRMDA, LRRFIP1, NTN4, MACF1, ASPH, FAM20C, ENO1, PPP1R15A, LHFPL2, MYO10, HIVEP2, PLOD2, ZSWIM6, AHNAK, KCNMA1, ECE1, SERPINE2,
NFATC2, NAV1, HIPK2, MAML3, RAI14, FBN1, PLEC, RNF213, MTSS1, SQSTM1, TGFB1, TMSB4X, RAD51B, LDHA, NCOR2, NDRG1, SYT1, ADAMTS14, ATP2B1, ERRFI1, WLS, PDE4D, ABL2, GLIS3, TRIO,
PRKCA, CA12, ATXN1, APLP2, PMEPA1, B2M, COL7A1, ERN1, IFI44L, PHLDA1, SAMD9, PRSS23, RALY, PALM2AKAP2, IFI6, S100A10, SVIL, PARP14, INTS6, DYNC1H1, SYNJ2, FAM107B, TPT1, TNIP1, ITGB3

Decreased expression (100):
NAMPT GOLGA4 HSP90B1 RBM39 HIF1A GPRC5A RBMS3 PCBP2 KDM2A RICTOR NPC1 KMT2C HSPA5 ZNF292 OGA RBPJ UBA6 COG5 SRP54 CNOT2 CXCL8 PTPN12 USP34 CD55 BIRC6
AKAP9 STRN3 USP3 RB1CC1 ITCH OSMR MON2 P4HB ITGB1 TFPI FTH1 PID1 PIK3C2A CD109 UGCG NBAS SEC23A RNF145 MAP3K2 MIS18BP1 COPA PELI1 RUNX2 ESCO1 ATP13A3
SPAG9 PDIA3 TAF1D ACBD3 PRRC2C SEC31A GCC2 PCNX1 FBXL13 FAM13A FHIP1A TRPC4AP ZFC3H1 RBM25 SS18 RNF149 SPRED2 LMAN1 EPS8 NIPBL GFPT1 SETD5 SEC22A LCORL AP3S1
VRK2 LRRC49 SUCO CSGALNACT1 HELZ HSPD1 ZCCHC7 SEC24A DLG1 CCNL1 HSP90AB1 RAP1B PNPLA8 CDK17 FUT8 MRPS6 MMAB TBC1D15 BLZF1 FAM3C POU2F1 AP3B1 IGFBP3 POM121C DENND4A
